# Wild Wt Aag Elp1 GSE129009 2

Organism: Homo sapiens
Source: Enrichr library RNAseq Automatic GEO Signatures Human
Set type: genes differentially expressed between conditions of a GEO RNA-seq study

Up-regulated or higher (250):
ABCF1, AC104534.3, ADAMTS20, ALDH1L2, ALDH7A1, AMY2B, ANK2, ARRDC3, ARRDC4, ASNS, ASNSP1, ASS1, ATF3, ATF4, ATF7IP, ATP6V1G2, BMP2, BMP6, BTN3A1, CASC3, CBLN1, CC2D2A, CCDC77, CCNB1IP1, CDCA7,
CDKN2A, CDR1, CEBPB, CELSR3, CHAC1, CHD2, CHD7, CHGA, CHMP1B, CKS1B, COL3A1, COX7A2, CRB1, CRTAC1, CTH, CXCR4, CYP4A22, CZIB, DCAF16, DCDC2, DCP1A, DDIT3, DDIT4, DENND5A, DQX1,
DTX3, EEF1A1, EEF1A1P5, EEF1A1P6, EIF3F, EIF3L, EMILIN2, EMX2, EPHA3, ERP29, ESRP2, EXTL2, EYA1, F11R, FAM133A, FER, FERMT2, FGF13, FUT9, FYN, GAP43, GARS1, GLT8D2, GMDS, GPR50,
GPRASP1, GPT2, GRB10, GREB1, H1-2, H2AC6, HELLS, HERPUD1, HEXA, HEY1, HFM1, HHIP, HMGB2, HRK, IFRD1, IGF1R, IGF2BP1, IKZF2, INHBE, JADE1, JUN, KANSL1, KCNQ5, KLF10, KLF11,
KLHL41, LGALS8, LPAR3, LRIG2, LRRC8D, LYRM4, MED28, MGME1, MORC2, MSI2, MTHFD2, MXD1, MYC, NDRG1, NELL2, NGRN, NHSL1, NIBAN1, NMNAT2, NPC2, NTRK2, NUDT3, NUPR1, OPRD1, OSTN,
OTX1, PABPC1, PCDHB2, PCF11, PCYOX1L, PKDREJ, PLPPR4, POLR1H, PSAT1, PSPC1, PTPN13, PTX3, RADX, RBM4B, RBMXL1, RFTN2, RGS4, RIMS2, RP1-152L7.5, RPL12, RPL23, RPL31, RPL32, RPL34, RPL36A,
RPL37A, RPL4, RPL41, RPL5, RPS18, RPS20, RPS27, RPS29, RPS2P5, SAMD9, SCG3, SCN2A, SCPEP1, SELENOP, SESN2, SINHCAF, SIPA1L2, SLC35G2, SLC38A1, SLC3A2, SLC7A1, SLC7A11, SLC7A3, SLITRK1, SLITRK6,
SMN1, SNAI2, SNHG32, SPINK5, SPRY1, ST3GAL1, STC2, STXBP6, SUMF2, SYT11, TAF15, TAF8, TBL1X, TENM1, TET3, TFDP2, TLCD1, TLR6, TMEM108, TMEM14C, TMEM216, TRAPPC2B, TRIB1, TRIM13, TRIM59,
TSC22D3, TXNDC12, TXNIP, UCK2, UNC13A, UPK1B, USP49, UTP6, VAPB, VEGFA, XKR5, YIPF4, ZBED3, ZBTB10, ZFP14, ZFP36L1, ZGRF1, ZKSCAN8, ZNF136, ZNF17, ZNF175, ZNF304, ZNF322, ZNF329, ZNF397,
ZNF442, ZNF460, ZNF502, ZNF506, ZNF547, ZNF548, ZNF551, ZNF566, ZNF586, ZNF587B, ZNF607, ZNF682, ZNF691, ZNF700, ZNF708, ZNF749, ZNF772, ZNF776, ZNF791, ZNF804A, ZNF85, ZNF875, ZSCAN12, ZSCAN18, ZSCAN9

Down-regulated or lower (250):
CPE, FERMT1, IRF8, CD9, ARFGEF3, TSR2, PPARG, PRKACB, ITGA8, OPTN, ACSS2, PIN4, UNC5C, CRACR2A, ALDH1A2, MT-CO2, SNTB2, SATB1, SMS, SLIT3, TIMP2, FAM110C, PRKCH, ZNF37A, IGBP1,
UBASH3B, MAGEB2, SYNJ2, ETS1, MGARP, USP51, PI15, ZC3H6, ELK1, ANKEF1, C2orf72, DAPK1, ANXA2, ATP9A, MAP7D2, SLIT2, DMD, BASP1, MT-ND6, FUNDC1, NKD1, MMP2, OAS3, GNL3L, PHF8,
TFE3, AMOT, SERPINB9, HTATIP2, DHX32, ETV1, SERPINB6, ARG2, TRIM6, ST6GALNAC3, CBR1, MBTPS2, JCAD, MPPED2, SPARC, IDH3A, RUNX3, KDM5B, ZNF462, EFR3B, ELP1, KIRREL1, FZD10, RAB18, USP40,
ZNF41, HLA-DPA1, NRXN3, SAT1, HK1, APOBEC3C, LAYN, MAGEA6, PTPRD, FLI1, SLC9A7, XYLT1, VSTM4, COL14A1, HCCS, CA2, ADCY1, PHKA2, MYO10, SCML2, RASSF5, LAMA4, SEPTIN6, PJA1, PTPN9,
TENM4, TBC1D5, NOVA2, PSTPIP2, ARHGAP35, PDZD11, LITAF, MSN, SCD5, FAM120C, SNX9, TAB3, CTPS2, PXDN, SFRP1, BARX2, PODXL, FXYD6, PPARA, NONO, BEND7, APOO, ARHGAP31, SHISAL1, RXRG,
SCML1, EDA2R, PDHA1, DLG3, PHKA1, SVIL, PPP2R2C, FRRS1L, HEBP2, CPNE1, POLA1, YIPF6, CCDC3, GK, HOXC13, FLT1, AMER1, LRP11, TGFBR2, COL4A5, HORMAD1, LAS1L, PIR, MED12, ARNT2,
ZCCHC12, TBC1D1, NEXMIF, RPGR, SCN4B, ATP6AP2, ZNF630, ADCYAP1R1, RSPH3, TSPYL2, FBH1, DAB2, PIM2, ABAT, AKAP12, SLC37A1, SEC61A2, APH1B, DMRT3, RASSF2, XK, SHISA2, ARHGEF6, SRPX, SNX12,
RP2, MRPS15, NMT2, RFLNB, STON1, EBF2, SULF2, UXT, TCP1, ACSL1, ROR2, GYG2, CGNL1, IKBKE, MAOA, CCNE1, MRPL18, OGDH, SFXN2, PRPS2, ITPRIPL2, PGK1, NHSL2, RNF144A, GAS7,
PITRM1, ZSWIM5, SLC25A43, NFIX, SLC1A1, NOVA1, FDFT1, DHTKD1, ACOT9, LONRF2, STMN2, ZNF711, CLCN5, NEURL1B, HIP1, FMN2, MAGED1, SERAC1, GOLGA8N, TSHZ2, ATP2B4, NUDT10, CASK, PBX3, SYK,
RBM3, C14orf132, SNX10, CD99, PTPRM, POLN, ACTA2, PDPN, COBL, RETREG1, MAP1A, SOCS2, VCF2, SLC16A2, PCYT1B, LYN, IDH1, CAPN2, OTUD5, NHS, SERTAD4, SLC2A10, DYNLT3, TSPAN7, APOOL

Study: GSE129009
